# LJP007 HCC515 24H-DCC-2036-3.33

Organism: Homo sapiens
Source: Enrichr library LINCS L1000 Chem Pert
Set type: genes differentially expressed after treatment with a drug or compound
Resource: https://clue.io/

Up-regulated or higher (55):
MICAL2 MLLT3 ZMYND8 ABL1 F2RL1 IFITM1 ZNF423 DUSP6 S100P DDX21 FXYD5 EPHB2 HLA-DQA1 SPP1 AGR2 BASP1 PDLIM4 HLA-E NR4A2 EFNB2 GRB10 POPDC3 NIBAN1 RGS1 LGR5
CHI3L1 ACKR3 ARHGEF2 MAP1B CD74 HBEGF PDE4B CTSS STX1A APOD SOX9 S100A11 NCF2 BHLHE41 MMP12 CXCL8 G0S2 TIMM22 CEACAM6 FAM171A1 SAMHD1 PLAU SRGN IQGAP1 FOLR1
XIST FOSL1 MNAT1 RGS2 STC1

Down-regulated or lower (101):
- ADA (adenosine deaminase)
- ALDH1A1 (aldehyde dehydrogenase 1 family member A1)
- ARL6IP1 (ARL6 interacting reticulophagy regulator 1)
- ASF1B (anti-silencing function 1B histone chaperone)
- ASPM (assembly factor for spindle microtubules)
- ATAD2 (ATPase family AAA domain containing 2)
- BIRC5 (baculoviral IAP repeat containing 5)
- BUB1 (BUB1 mitotic checkpoint serine/threonine kinase)
- CAPN1 (calpain 1)
- CARHSP1 (calcium regulated heat stable protein 1)
- CBS (cystathionine beta-synthase)
- CCNA2 (cyclin A2)
- CCNB2 (cyclin B2)
- CCNF (cyclin F)
- CD24 (CD24 molecule)
- CD99 (CD99 molecule (Xg blood group))
- CDC20 (cell division cycle 20)
- CDC25B (cell division cycle 25B)
- CDC45 (cell division cycle 45)
- CDK1 (cyclin dependent kinase 1)
- CDKN3 (cyclin dependent kinase inhibitor 3)
- CENPA (centromere protein A)
- CENPE (centromere protein E)
- CENPF (centromere protein F)
- CEP55 (centrosomal protein 55)
- CSRP2 (cysteine and glycine rich protein 2)
- DEPDC1 (DEP domain containing 1)
- DEPP1 (DEPP autophagy regulator 1)
- DLGAP5 (DLG associated protein 5)
- DTL (denticleless E3 ubiquitin protein ligase adapter)
- EFEMP1 (EGF-like fibulin extracellular matrix protein 1)
- ENO1 (enolase 1)
- ENPP2 (ectonucleotide pyrophosphatase/phosphodiesterase 2)
- ERAP2 (endoplasmic reticulum aminopeptidase 2)
- ESPL1 (extra spindle pole bodies like 1, separase)
- FAM111A (FAM111 trypsin like peptidase A)
- FANCI (FA complementation group I)
- FEN1 (flap structure-specific endonuclease 1)
- FOXM1 (forkhead box M1)
- GAGE3
- GPNMB (glycoprotein nmb)
- GSTT1 (glutathione S-transferase theta 1)
- GTSE1 (G2 and S-phase expressed 1)
- H2AZ2 (H2A.Z variant histone 2)
- HJURP (Holliday junction recognition protein)
- HMGB2 (high mobility group box 2)
- HMGB3 (high mobility group box 3)
- HMMR (hyaluronan mediated motility receptor)
- IGL (immunoglobulin lambda locus)
- IMPA2 (inositol monophosphatase 2)
- JPT1 (Jupiter microtubule associated homolog 1)
- KIF11 (kinesin family member 11)
- KIF14 (kinesin family member 14)
- KIF15 (kinesin family member 15)
- KIF18B (kinesin family member 18B)
- KIF20A (kinesin family member 20A)
- KIF4A (kinesin family member 4A)
- KLK11 (kallikrein related peptidase 11)
- KPNA2 (karyopherin subunit alpha 2)
- MAD2L1 (mitotic arrest deficient 2 like 1)
- MKI67 (marker of proliferation Ki-67)
- MYBL2 (MYB proto-oncogene like 2)
- NCAPG2 (non-SMC condensin II complex subunit G2)
- NDC80 (NDC80 kinetochore complex component)
- NEK2 (NIMA related kinase 2)
- NUP85 (nucleoporin 85)
- NUSAP1 (nucleolar and spindle associated protein 1)
- OIP5 (Opa interacting protein 5)
- OPN3 (opsin 3)
- PBK (PDZ binding kinase)
- PBX3 (PBX homeobox 3)
- PCLAF (PCNA clamp associated factor)
- PCNA (proliferating cell nuclear antigen)
- PLK1 (polo like kinase 1)
- PPIC (peptidylprolyl isomerase C)
- PRAME (PRAME nuclear receptor transcriptional regulator)
- PRC1 (protein regulator of cytokinesis 1)
- PTTG1 (PTTG1 regulator of sister chromatid separation, securin)
- RACGAP1 (Rac GTPase activating protein 1)
- RAD51C (RAD51 paralog C)
- RRM2 (ribonucleotide reductase regulatory subunit M2)
- SFRP1 (secreted frizzled related protein 1)
- SMC4 (structural maintenance of chromosomes 4)
- SPC25 (SPC25 component of NDC80 kinetochore complex)
- SPDL1 (spindle apparatus coiled-coil protein 1)
- STMN1 (stathmin 1)
- SUV39H1 (SUV39H1 histone lysine methyltransferase)
- TACC3 (transforming acidic coiled-coil containing protein 3)
- TARP (TCR gamma alternate reading frame protein)
- TK1 (thymidine kinase 1)
- TMPO (thymopoietin)
- TOP2A (DNA topoisomerase II alpha)
- TPX2 (TPX2 microtubule nucleation factor)
- TRIP13 (thyroid hormone receptor interactor 13)
- TRMT5 (tRNA methyltransferase 5)
- TTK (TTK protein kinase)
- TYMS (thymidylate synthetase)
- UBE2S (ubiquitin conjugating enzyme E2 S)
- VDAC1 (voltage dependent anion channel 1)
- YKT6 (YKT6 vesicular SNARE protein)
- ZWINT (ZW10 interacting kinetochore protein)
